Triclosan_MIA PaCa-2
Homo sapiens, Harmonizome dataset Tahoe Therapeutics Tahoe 100M Perturbation Atlas

Triclosan perturbation in MIA PaCa-2 cell line (Tahoe Therapeutics)

Set type: drug perturbation
Association: gene-drug perturbation associations by differential expression of gene following drug perturbation
Measurement: gene expression by RNA-seq

Increased expression (100):
HLA-B, HSP90AA1, HSP90AB1, RPS12, RPL26, RASSF8, ENO1, RPS6, RPS8, HSPA5, RPL37A, SEMA3A, B2M, NPM1, TP63, RPS3, IFI6, DNAJC5, RPL12, SET, TMSB4X, RPL37, TPT1, PLEKHA4, ARHGAP5,
RPL23, EIF3A, NAP1L1, STAT1, BZW1, PRRC2C, CADM2, CAPRIN2, HNRNPU, RPL36, EREG, RPL11, BIRC2, ZDHHC14, PRPF40A, RPS19, MYL6, CXCL8, AKAP12, MATR3, CALM2, RPL31, CHD1, OSBPL8, PSD3,
TPR, WDR43, CDK6, RACK1, SYAP1, PTMA, YWHAE, ANGPTL4, DPYD, SUPT16H, PDE10A, IMMP2L, BAZ1B, HLA-A, DPH6, RPS2, ERRFI1, CRY1, PLK2, RAB27B, KTN1, RSL1D1, ATP13A3, RPL27, DIAPH1,
LRRFIP1, TAF1D, GNL3, H1-0, CFAP299, RPS17, EHBP1, DNER, ARL4C, LOC102724023, SYNE2, PPP1R15A, CEP350, JUN, STMN1, EZR, CMSS1, PRP4K, PARP9, KDM2A, SSB, NFKBIA, RPL14, HSPD1, RPL36A

Decreased expression (100):
GAPDH, LOC112694756, MT2A, HSP90B1, VIM, GPRC5A, SCD, ACTG1, TMSB10, MT1X, TXNRD1, PABPC1, POTEF, EGR1, ASAP1, P4HB, RAB7A, IGF2BP3, EEF2, RPL35A, USP34, TXNIP, MAP1LC3B, MYOF, PHLDA1,
GCNT2, EMP1, SERPINE1, ATP2B4, PKM, SRGAP1, POLR2A, SLC38A2, TIMP2, FNIP1, SPAG9, DYNC1H1, GCLM, RPL8, HDLBP, SMC4, MBD5, FTL, JMJD1C, SNX14, DLG1, SHC1, MYH9, FLNB, ACTR2,
RAPGEF6, BRWD1, ZNF217, TAOK1, RPS23, S100A10, ADAM17, CELF1, TNFRSF10D, TAPBP, BABAM2, AP3B1, LDHA, TNFRSF6B, WWTR1, CLIP2, NFAT5, POM121, CENPF, ZEB1, BIRC6, HIVEP1, PCBP2, MARK3, SLCO1B3,
RCOR1, SPRY4, WASF2, ANXA1, ZMYND8, KCMF1, TM4SF1, SON, PRRC2B, INTS6, MYADM, LRCH3, SBF2, POM121C, KIAA1958, YEATS2, SRRM2, WDR26, MYO10, ERCC1, LOXL2, PODXL, DDX50, TMEM41B, AGAP1
